Gene set: CPC017 MCF7 6H-wr 216174-10.0
Species: Homo sapiens
Database: Enrichr library LINCS L1000 Chem Pert
Set type: genes differentially expressed after treatment with a drug or compound
Resource: https://clue.io/

Up-regulated or higher (31):
- MBNL2 (muscleblind like splicing regulator 2)
- RPAP1 (RNA polymerase II associated protein 1)
- ERGIC3 (ERGIC and golgi 3)
- EP300 (EP300 lysine acetyltransferase)
- SMC1A (structural maintenance of chromosomes 1A)
- PRR14L (proline rich 14 like)
- NOC2L (NOC2 like nucleolar associated transcriptional repressor)
- NPHP4 (nephrocystin 4)
- BNC2 (basonuclin zinc finger protein 2)
- CDHR1 (cadherin related family member 1)
- LOC100170939
- CD81 (CD81 molecule)
- KCND3 (potassium voltage-gated channel subfamily D member 3)
- PTK2B (protein tyrosine kinase 2 beta)
- ERLIN1 (ER lipid raft associated 1)
- ANKRD12 (ankyrin repeat domain 12)
- CLOCK (clock circadian regulator)
- DICER1 (dicer 1, ribonuclease III)
- PRKX (protein kinase cAMP-dependent X-linked catalytic subunit)
- LILRB3 (leukocyte immunoglobulin like receptor B3)
- METTL4 (methyltransferase 4, N6-adenosine)
- AMDHD2 (amidohydrolase domain containing 2)
- GMFB (glia maturation factor beta)
- IDUA (alpha-L-iduronidase)
- ITGA4 (integrin subunit alpha 4)
- CLN3 (CLN3 lysosomal/endosomal transmembrane protein, battenin)
- CDH3 (cadherin 3)
- PRP4K (pre-mRNA processing factor kinase PRP4K)
- MAPKBP1 (mitogen-activated protein kinase binding protein 1)
- ALDOB (aldolase, fructose-bisphosphate B)
- SYNGR3 (synaptogyrin 3)

Down-regulated or lower (19):
DICER1, NOP14-AS1, PLA2G4A, CLDN7, ARHGAP25, MROH9, ITGA2B, APEH, DYRK1B, DPF2, LINC00588, ITGB4, CDC42BPA, ABCA5, BCL7A, CD7, APBB2, ATXN7L1, NUBP2
